BRD-K20755323_-666_NCIH596_6.0_h_40.0_um
Homo sapiens, Harmonizome dataset LINCS L1000 CMAP Signatures of Differentially Expressed Genes for Small Molecules

Set type: small molecule perturbation
Association: gene-small molecule associations by differential expression of gene following small molecule perturbation
Measurement: gene expression by L1000 assay

Increased expression (102):
- 1060P11.3
- ALDOB (aldolase, fructose-bisphosphate B)
- ALOX5 (arachidonate 5-lipoxygenase)
- AMIGO2 (adhesion molecule with Ig like domain 2)
- ANO1 (anoctamin 1)
- ANXA4 (annexin A4)
- APBB2 (amyloid beta precursor protein binding family B member 2)
- ARMCX2 (armadillo repeat containing X-linked 2)
- ATM (ATM serine/threonine kinase)
- BLNK (B cell linker)
- CA12 (carbonic anhydrase 12)
- CA2 (carbonic anhydrase 2)
- CALML3 (calmodulin like 3)
- CAST (calpastatin)
- CD24 (CD24 molecule)
- CD55 (CD55 molecule (Cromer blood group))
- CD9 (CD9 molecule)
- CHST15 (carbohydrate sulfotransferase 15)
- CLEC11A (C-type lectin domain containing 11A)
- COL5A1 (collagen type V alpha 1 chain)
- CREB3L2 (cAMP responsive element binding protein 3 like 2)
- DENND2D (DENN domain containing 2D)
- DIPK1A (divergent protein kinase domain 1A)
- DNAJB9 (DnaJ heat shock protein family (Hsp40) member B9)
- ENTPD1 (ectonucleoside triphosphate diphosphohydrolase 1)
- FBP1 (fructose-bisphosphatase 1)
- FBXL7 (F-box and leucine rich repeat protein 7)
- FCGBP (Fc gamma binding protein)
- FCGR2B (Fc gamma receptor IIb)
- FGFR2 (fibroblast growth factor receptor 2)
- FGL2 (fibrinogen like 2)
- GAGE3
- GSDMB (gasdermin B)
- GUSBP11 (GUSB pseudogene 11)
- HERPUD1 (homocysteine inducible ER protein with ubiquitin like domain 1)
- HLA-DQA1 (major histocompatibility complex, class II, DQ alpha 1)
- HLA-DQB1 (major histocompatibility complex, class II, DQ beta 1)
- HMGCS2 (3-hydroxy-3-methylglutaryl-CoA synthase 2)
- HPRT1 (hypoxanthine phosphoribosyltransferase 1)
- HSP90B1 (heat shock protein 90 beta family member 1)
- HSPA6 (heat shock protein family A (Hsp70) member 6)
- ID3 (inhibitor of DNA binding 3)
- IGFBP5 (insulin like growth factor binding protein 5)
- IGHD (immunoglobulin heavy constant delta)
- IGHM (immunoglobulin heavy constant mu)
- IGKC (immunoglobulin kappa constant)
- IGKV1-5 (immunoglobulin kappa variable 1-5)
- IGKV4-1 (immunoglobulin kappa variable 4-1)
- IGL (immunoglobulin lambda locus)
- IGLJ3 (immunoglobulin lambda joining 3)
- IGLL3P (immunoglobulin lambda like polypeptide 3, pseudogene)
- IGLV1-40 (immunoglobulin lambda variable 1-40)
- IGLV2-23 (immunoglobulin lambda variable 2-23)
- IGLV3-19 (immunoglobulin lambda variable 3-19)
- INHBB (inhibin subunit beta B)
- IPO13 (importin 13)
- JCHAIN (joining chain of multimeric IgA and IgM)
- KCTD12 (potassium channel tetramerization domain containing 12)
- KRT18 (keratin 18)
- LYPD3 (LY6/PLAUR domain containing 3)
- MAGEA3 (MAGE family member A3)
- MAGEA6 (MAGE family member A6)
- MAN1A1 (mannosidase alpha class 1A member 1)
- MME (membrane metalloendopeptidase)
- MMP12 (matrix metallopeptidase 12)
- MMP2 (matrix metallopeptidase 2)
- MS4A6A (membrane spanning 4-domains A6A)
- MXRA5 (matrix remodeling associated 5)
- MZB1 (marginal zone B and B1 cell specific protein)
- NELL2 (neural EGFL like 2)
- NR2F6 (nuclear receptor subfamily 2 group F member 6)
- PALLD (palladin, cytoskeletal associated protein)
- PDLIM3 (PDZ and LIM domain 3)
- PERP (p53 apoptosis effector related to PMP22)
- PLK2 (polo like kinase 2)
- PMM2 (phosphomannomutase 2)
- POU2AF1 (POU class 2 homeobox associating factor 1)
- PXMP2 (peroxisomal membrane protein 2)
- RAB31 (RAB31, member RAS oncogene family)
- RAI14 (retinoic acid induced 14)
- RCAN2 (regulator of calcineurin 2)
- RGCC (regulator of cell cycle)
- RTN1 (reticulon 1)
- RTN2 (reticulon 2)
- SCGB1D2 (secretoglobin family 1D member 2)
- SCGB2A1 (secretoglobin family 2A member 1)
- SESN1 (sestrin 1)
- SLC7A7 (solute carrier family 7 member 7)
- STC1 (stanniocalcin 1)
- STON1 (stonin 1)
- SULF1 (sulfatase 1)
- SYT17 (synaptotagmin 17)
- TDO2 (tryptophan 2,3-dioxygenase)
- TESK1 (testis associated actin remodelling kinase 1)
- TFAP2A (transcription factor AP-2 alpha)
- THBS2 (thrombospondin 2)
- TMEM176B (transmembrane protein 176B)
- VEGFA (vascular endothelial growth factor A)
- VNN1 (vanin 1)
- XIST (X inactive specific transcript)
- ZNF331 (zinc finger protein 331)
- ZNF91 (zinc finger protein 91)

Decreased expression (58):
- STOM (stomatin)
- TNC (tenascin C)
- TSPAN8 (tetraspanin 8)
- NPC2 (NPC intracellular cholesterol transporter 2)
- ATP6V0E1 (ATPase H+ transporting V0 subunit e1)
- KLC1 (kinesin light chain 1)
- CXCL8 (C-X-C motif chemokine ligand 8)
- OXTR (oxytocin receptor)
- UCHL1 (ubiquitin C-terminal hydrolase L1)
- TGFBR3 (transforming growth factor beta receptor 3)
- CCNB2 (cyclin B2)
- IFRD2 (interferon related developmental regulator 2)
- CD59 (CD59 molecule (CD59 blood group))
- AKR1C1 (aldo-keto reductase family 1 member C1)
- PPIF (peptidylprolyl isomerase F)
- TSPYL5 (TSPY like 5)
- SCGB1A1 (secretoglobin family 1A member 1)
- TFPI (tissue factor pathway inhibitor)
- GGT1 (gamma-glutamyltransferase 1)
- CD36 (CD36 molecule (CD36 blood group))
- GGH (gamma-glutamyl hydrolase)
- AMACR (alpha-methylacyl-CoA racemase)
- GPC3 (glypican 3)
- IFI27 (interferon alpha inducible protein 27)
- ITM2A (integral membrane protein 2A)
- IL7R (interleukin 7 receptor)
- MAMLD1 (mastermind like domain containing 1)
- PLIN1 (perilipin 1)
- TCN1 (transcobalamin 1)
- RPS27L (ribosomal protein S27 like)
- SORBS1 (sorbin and SH3 domain containing 1)
- RPL37A (ribosomal protein L37a)
- CFLAR (CASP8 and FADD like apoptosis regulator)
- MRPS2 (mitochondrial ribosomal protein S2)
- CDH2 (cadherin 2)
- ALDH1A3 (aldehyde dehydrogenase 1 family member A3)
- LPL (lipoprotein lipase)
- LTF (lactotransferrin)
- ADIPOQ (adiponectin, C1Q and collagen domain containing)
- RIPOR2 (RHO family interacting cell polarization regulator 2)
- CST3 (cystatin C)
- THBS4 (thrombospondin 4)
- FABP4 (fatty acid binding protein 4)
- TM4SF1 (transmembrane 4 L six family member 1)
- EDNRB (endothelin receptor type B)
- AKR1C3 (aldo-keto reductase family 1 member C3)
- GPX3 (glutathione peroxidase 3)
- ADH1B (alcohol dehydrogenase 1B (class I), beta polypeptide)
- MALL (mal, T cell differentiation protein like)
- CRYAB (crystallin alpha B)
- NMB (neuromedin B)
- CSGALNACT1 (chondroitin sulfate N-acetylgalactosaminyltransferase 1)
- CHRDL1 (chordin like 1)
- MYLK (myosin light chain kinase)
- AKR1C2 (aldo-keto reductase family 1 member C2)
- BUD23 (BUD23 rRNA methyltransferase and ribosome maturation factor)
- EGR3 (early growth response 3)
- AK4 (adenylate kinase 4)
